Organism: Homo sapiens
Source: Harmonizome dataset LINCS L1000 CMAP CRISPR Knockout Consensus Signatures
Set type: gene perturbation
Association: gene-gene associations by differential expression of gene A following perturbation of gene B
Measurement: gene expression by L1000 assay

Increased expression (250):
LTF KRT6A RHOB TPM4 HPGD RAMP1 CXCL13 EMP1 HOPX IFITM3 S100P S100A14 FXYD3 DRC9 CTSH TSPAN13 SELENOP IGFBP2 SPARCL1 TMSB15A TUBB2A IFI27 GSTA4 USP18 C1QA
TRIB2 SCEL IFI44L CSRP3 GLO1 SLC1A3 MSX1 RNF167 BCHE PI3 PLTP ALDH1A3 SRC GJA1 FABP7 LY6D TMEM100 GPX1 CSTA SERPINB2 MYBPC1 LAMP3 FAM3C ID3 ENPP2
CRIP1 SH3BGR H1-2 TNFSF10 ITM2C MXRA7 VSIG4 SLC2A5 BAALC CD9 KRT16 CD69 C1QB KRT19 IFIT1 AGR2 ODC1 CD99 GFAP ADORA2B KLK10 MS4A6A CD52 F13A1 TGM2
MLF1 FXYD6 ISG15 COLEC12 FAM107A SCRG1 S100A9 CYFIP1 POLR2L DSP IL1RN ALOX5AP FCGR2A SERPINB9 CAMK2N1 MLF2 CD14 PAGE4 CHKB PLBD1 SASH3 GPNMB AHNAK2 TNNT1 MUC5B
S100B KLK11 SERPINF1 LAPTM5 RGS2 P2RY14 SERPINB6 BPHL GM2A ALDH3A1 TCTA YBX3 BLNK CRABP2 RNASE1 MS4A4A SERPING1 JPT1 PSMD10 CD19 H2AC6 RHOH AKR1B10 RHOA SPRR1B
ETHE1 LSM4 NPY ARHGEF12 CST7 ENO2 NUSAP1 MMP10 IFITM1 CANT1 PKM VAMP5 RHCG CPA3 GNAS EZR LMO3 LCP1 SLC15A2 GNLY DHRS9 CREG1 SLC12A7 FOXG1 KRT13
ATF4 SPON1 S100A7 PTPRZ1 ARHGEF3 OAS2 ALDH1A2 NEBL PMP2 FSCN1 RPS6KA1 TNNC1 BPGM PGAM1 PDLIM1 SLCO2B1 BCL3 CNTN1 PTGDS TCL1A APOBEC3G AQP4 MMP11 SLC25A11 CCL18
ARHGEF6 SERPINB8 BANK1 FCGRT PLP1 FOLR2 TNFSF9 RAB25 CLDN4 CLCA2 GPRC5A PKIG H2AC25 CDK2AP1 RNF130 MRPL40 CD53 CETN2 CCK COPS7A ECM1 PLVAP CASP7 AMZ2 PALLD
CHI3L2 CX3CL1 BIK CDC42EP4 TPD52 RNF141 ST6GAL1 PITX1 FKBP11 PSIP1 NR2F1 ALDH3A2 ISG20 ZSCAN31 LY86 NCF4 MAGEH1 PRF1 CSTB EMX2 MARCHF2 GOLM1 CXCL10 GIPC1 DES
CTSK ADA RPS4Y1 TYROBP FGFBP1 PLGRKT IFT27 GPR65 TRIP6 IFI6 PLPP3 HOXB7 GALNT1 C19orf53 RFC2 TRIOBP PSMD3 NQO2 DDAH2 BLVRB GARS1 CXCL1 PLCB1 S100A10 CORO1A

Decreased expression (250):
IKBKE, ADD3, SGK1, SFRP1, NAV2, MAP7, BICC1, LY75, CXCL12, GREM1, DACT1, MBNL1, SLCO3A1, TFF3, THBS2, GOLGA8A, NOTCH2NLA, UGT2B28, FBXO21, DLK1, SLC25A13, NTRK2, PBX3, DMTF1, VTCN1,
GUCY2C, ALCAM, NOTCH2, ARHGEF40, SCGB1D2, ZNF160, NBPF10, IL7R, CCP110, SORL1, CPB1, LRP2, NID2, VNN1, PDE10A, THBS1, SERPINA1, ZNF721, AZGP1, ATP8B1, GNG11, AGTR1, CDH2, FNDC3A, PDE1A,
GAS6, MPO, COL16A1, DDX21, FZD10, RASA4, PHACTR2, PDGFRL, SFRP4, ADGRG6, ENPP1, TMT1A, RUFY3, LPGAT1, GCH1, NEAT1, ITGBL1, GAL, CGA, FBXW12, ADCY1, COL11A1, BTF3P11, G0S2, RGS5,
FUBP1, COLEC11, HOXC6, FAM13A, HOXD1, GSTA1, NPTX2, TMEM243, RET, PIGB, CEP170, GOLGA8H, TAGLN, COL10A1, TG, PDZK1IP1, STEAP3, ABCC4, GSTM3, LAMP5, HSD17B2, HAUS2, PLPP2, CYP27B1, OGT,
SERPINE2, EML4, RECK, ABCB1, LOC283683, DPYSL3, EPCAM, FOXJ3, DNAJC12, DIAPH2, DNAJA3, COMP, MSH2, ALB, UNC45A, BEX3, RAP1GAP2, VEGFC, HNRNPA1, ESR1, POLR1B, FBP1, TARDBP, ATP1A1, LRP8,
MPZL1, CXCL14, PIP, CRP, ACVR1, NPY1R, ADCY9, C4BPA, RHOBTB3, SORBS2, CES1, CRISP3, PLXNC1, WFDC1, LONP2, CREBZF, RAB21, RTN2, PNN, C7, LEF1, SMC1A, DIXDC1, DNAJC6, TM9SF3,
NFASC, AZU1, PRR11, TNFRSF25, CD36, DIP2A, USP22, TM4SF1, TLE4, RTN1, VLDLR, DCLK1, SPAST, DDAH1, PDE8A, ROBO1, MTMR2, CADM1, DOCK9, ZNF611, RAPGEF5, TFPI2, TSPYL1, KRT23, GLA,
SMC3, ARFGEF1, EEF1AKMT3, IL11, INSIG1, TOMM34, CD1E, PRG2, NTS, COL14A1, SEC63, RELN, TSPYL5, VCAN, SLC39A14, PIP4K2C, SLC3A1, TGOLN2, SLC35A3, SLC38A1, DNAJB4, NANOG, DGKZ, HELLS, IL6ST,
PTBP2, CRABP1, PPIP5K2, DHCR7, ELAC2, IL20RA, AKR7A3, KLHL3, PCCB, SARAF, USP6NL, SOAT1, PAK1, DPYD, MGLL, DNAJB14, SLC11A2, PDE2A, MTFR1, LSM5, HS3ST3A1, RNF128, XPNPEP1, TSFM, SCG5,
CTSA, NKTR, SLC38A2, APOH, PRRG1, ELANE, RABEP2, MB, PRPS2, PPIF, SERPINA6, NAA16, PELI1, CDH1, HCRTR1, CILP, ATP8A1, HNRNPU, STS, TOPBP1, POLR3E, RBM26, SNTB2, ACAT1, TTC39A

Set: CDC42BPG
CDC42 binding protein kinase gamma (DMPK-like).  (NCBI Entrez Gene Database, 55561)
Link: https://ncbi.nlm.nih.gov/gene/55561
